# CPC020 HT29 6H-geldanamycin-10.0

Organism: Homo sapiens
Source: Enrichr library LINCS L1000 Chem Pert
Set type: genes differentially expressed after treatment with a drug or compound
Resource: https://clue.io/

Up-regulated or higher (108):
ACAA2, ACP1, ACTN2, AGBL2, AGPAT5, AKAP8L, AKR1C2, APEH, APOC4, APOD, ASGR2, ASRGL1, ATG5, ATP11B, ATP2C1, BBLN, BRCA2, BSPRY, BUB1, C1orf56, C5, CASP10, CASQ2, CCDC144A, CCL25,
CD40, CDHR1, CDKL1, CENPC, CFHR4, CFLAR, CHEK2, CHST5, CNTN1, CORIN, CPS1, CRTAP, CZIB, DAG1, DHX9, DICER1, DNMT3L, DPF2, EDA, ENSA, EPAS1, EPN2, ERC2, ERLIN1, EZH1,
FAXDC2, FCAR, FDFT1, FNBP1, FRS3, FSCN1, GADD45A, GDI2, GID8, GOLGA1, GOSR1, GPRASP1, HLA-B, HNRNPH2, HSP90B1, HSPH1, IAPP, IGHM, JUN, LOXL1, MAPKAPK5-AS1, MELK, MNAT1, MPC2, MSX1,
NREP, NRP2, OSER1, PAX8, PGGHG, PHGDH, PKP3, PLS1, PODXL, POLD4, POLG2, PRB1, PRKAG2, RAB27A, RFPL2, RFX1, RITA1, RNH1, RPA2, SLC30A10, SLC38A7, SLC3A2, SNCA, SSBP2, STIMATE,
TIGAR, TKFC, TMEM39B, TPM1, VEGFA, ZNF586, ZNF821, ZNF83

Down-regulated or lower (46):
- CDC45 (cell division cycle 45)
- NOS3 (nitric oxide synthase 3)
- BAHCC1 (BAH domain and coiled-coil containing 1)
- AOX1 (aldehyde oxidase 1)
- ZYX (zyxin)
- ZNF79 (zinc finger protein 79)
- ZZEF1 (zinc finger ZZ-type and EF-hand domain containing 1)
- NR3C1 (nuclear receptor subfamily 3 group C member 1)
- ZSCAN12 (zinc finger and SCAN domain containing 12)
- ZNHIT2 (zinc finger HIT-type containing 2)
- CCDC81 (coiled-coil domain containing 81)
- BCLAF1 (BCL2 associated transcription factor 1)
- CCDC33 (coiled-coil domain containing 33)
- KCNA6 (potassium voltage-gated channel subfamily A member 6)
- HIP1R (huntingtin interacting protein 1 related)
- AMDHD2 (amidohydrolase domain containing 2)
- ZNF783 (zinc finger protein 783)
- PPP1R17 (protein phosphatase 1 regulatory subunit 17)
- ST7 (suppression of tumorigenicity 7)
- BHLHE40 (basic helix-loop-helix family member e40)
- CASP1 (caspase 1)
- ZNF787 (zinc finger protein 787)
- DTNA (dystrobrevin alpha)
- PCM1 (pericentriolar material 1)
- EPB41L1 (erythrocyte membrane protein band 4.1 like 1)
- DHX29 (DExH-box helicase 29)
- BZW1 (basic leucine zipper and W2 domains 1)
- CCDC40 (coiled-coil domain 40 molecular ruler complex subunit)
- SMNDC1 (survival motor neuron domain containing 1)
- RAB3GAP2 (RAB3 GTPase activating non-catalytic protein subunit 2)
- CARMIL1 (capping protein regulator and myosin 1 linker 1)
- ADCY2 (adenylate cyclase 2)
- ARHGAP35 (Rho GTPase activating protein 35)
- SKIC2 (SKI2 subunit of superkiller complex)
- DDIT4 (DNA damage inducible transcript 4)
- ALX3 (ALX homeobox 3)
- ZSCAN16 (zinc finger and SCAN domain containing 16)
- LPGAT1 (lysophosphatidylglycerol acyltransferase 1)
- TNFRSF25 (TNF receptor superfamily member 25)
- ZNHIT6 (zinc finger HIT-type containing 6)
- CMAS (cytidine monophosphate N-acetylneuraminic acid synthetase)
- AP1M2 (adaptor related protein complex 1 subunit mu 2)
- ATP2B1 (ATPase plasma membrane Ca2+ transporting 1)
- ZNHIT3 (zinc finger HIT-type containing 3)
- LDAH (lipid droplet associated hydrolase)
- TAPT1 (transmembrane anterior posterior transformation 1)
